Set: SE-81-RI20_0.1uM
Species: Homo sapiens
Database: Harmonizome dataset NIBR DRUG-seq U2OS MoA Box Gene Expression Profiles
Description: Dose=0.1uM (Novartis)
Set type: drug perturbation
Association: gene-drug perturbation associations by differential expression of gene following drug perturbation
Measurement: gene expression by RNA-seq

Increased expression (74):
VTA1 PPDPF CD300A RHOG PSMD12 CDC20 SNRPB PHPT1 TRMT112 TRIM56 CST3 HSD17B10 HSPB1 KRT81 CRYAB PPP4C DENND10 COX8A MPV17 APRT AP2S1 FADS2 MCM4 SSR4 SF3B6
SSNA1 NOP10 OLFML3 COX6B1 CTSA KRT17 MYO1E EIF5AL1 M6PR CPA2 TECR BCAR1 BAG6 CTSD SNRPA YIF1A MED25 ACTN4 PLEC C1orf198 C1QL1 RPL37A SLC9A8 TGFB1I1 SCAND1
NDUFA11 MLF2 RPS15 MFAP2 CAVIN1 EGFL7 AXL ARFRP1 LMF2 PRDX2 PAFAH1B3 GSK3A PFN1 PTOV1 FAM50A NDUFB10 IFITM3 MED16 RABAC1 SERPING1 PYCR1 PCOLCE TIMM17B DMAP1

Decreased expression (247):
KCMF1, MAGEA1, CNN3, MRPL9, EEF1A1, UBE2G2, UBE2E1, JPT1, BRD7, FHL2, ATP5PF, RPS12, LSM2, EXO5, GNAS, C1orf122, RPS4X, SEC61B, RNF7, GNAI3, GPX1, NPM1, ISCA1, DYNLL1, HIF1A,
ATP6V1H, ZSWIM7, YBX3, TXNL4A, ZPR1, NME1-NME2, RPL11, FOXD1, RNF34, NIPSNAP2, LAMTOR5, RPS20, SUMO2, TGM2, FGF1, SEPTIN2, PIGH, RPL12, MPHOSPH6, MESD, STMN1, SIN3B, PPP4R1, LEPROT, CFH,
ERBIN, CCDC142, SLC25A5, METTL23, RPL27A, ANXA5, UBE2K, AGO1, TFDP1, CYCS, RPL36AL, BEX2, RAB5IF, CDK4, HSPA1A, PFDN1, PRDX3, ANP32B, SLC20A2, MRPL48, TMA7, RPS17, RPL34, GGH, RAP1A,
MMS19, NIPA1, ACTL6A, HINT1, SCAF4, PRPSAP2, HNRNPAB, VEZF1, ATPAF1, NEFL, TAOK1, SEC13, TUSC3, RTKN, RPS23, PNRC2, MYO1D, RPL23, SELENOK, CNDP2, AMIGO2, SMURF2, EME2, DDTL, DNAJC5,
IER3IP1, BTN3A3, SBDS, ACTG1, JTB, NFKBIA, ARHGAP11A, EFNB3, CHCHD1, SFPQ, CMTM3, RPL32, NDUFAF8, RPS16, RPL7A, NBEAL1, PSMG2, RPL4, MOCS1, TCP11L1, CNBP, PPIF, PAGE2, PHF10, LRRC37B,
GHITM, ILF2, BFAR, CERS6, ERH, ARHGEF17, HRNR, PBK, POFUT2, ZBTB22, PCBP1, CALM2, EIF3D, MPC1, SNX1, PCLAF, UBLCP1, RPL23A, CREB1, RPL8, PTCD3, NDN, MED10, SRSF9, KNSTRN,
HNRNPU, ACOT9, ZWILCH, ATP6V0C, CDC42, CAV1, UBE2E3, RPIA, INO80C, AP3B1, PHLDB2, CSTF3, EEF1B2, COX14, NOL12, MAGEA12, FBXW7, SH3BGRL, CANX, EXOC5, APOBEC3B, LAP3, EIF1B, COPS3, NPC2,
DZIP1, VDAC3, NSUN2, CMBL, PGK1, SLC25A21, MRPL13, EIF3L, TRIAP1, SMARCC1, SIKE1, NDUFAB1, MPLKIP, SLC25A4, PTAR1, TAF7, TP53BP2, CNIH4, SNRPC, KHDRBS1, CDC6, RPL21, COX11, HNRNPA2B1, NXT1,
INTS3, RAN, LIN7C, TLNRD1, HNRNPD, ENOPH1, FAM47E-STBD1, KTI12, GMNN, USP14, CATSPER1, RPS3A, ARPC2, HAT1, RHOB, ARPC5, BCCIP, DDX5, FTSJ1, SSH2, TPT1, MTHFD2, SIVA1, RPL3, IFT52,
FAM32A, KPNA1, UQCRQ, RIC8B, SRSF3, PEX13, TRRAP, VMA12, MAPRE1, PIGC, CNOT1, ADORA2B, VAMP7, C1orf216, PDCD5, PUF60, ORC5, TMCC1, RPS27A, STOML2, RPLP0, GTF3C6
